Organism: Homo sapiens
Source: Harmonizome dataset LINCS L1000 CMAP Chemical Perturbation Consensus Signatures
Set type: small molecule perturbation
Association: gene-small molecule associations by differential expression of gene following small molecule perturbation
Measurement: gene expression by L1000 assay

Increased expression (206):
NR4A1, MAP2K3, METTL2B, NAA16, GPC4, UGT2A3, SEPTIN6, AHSP, IFI6, GALNT6, CBLB, TXK, SAP30L, TNFAIP6, VPREB1, CBLL1, ATG101, SYT1, EFNB2, ZNF473, SAR1A, EPB42, ZZEF1, ATP1A3, CAPN9,
MYO1D, DNMT3B, CTRL, SORL1, WASL, ATP5ME, MKNK2, COL21A1, TNIP2, SLC35D1, GOLPH3L, MAPK13, ATF7IP2, AGO3, EDNRB, PIPOX, NOSIP, AASS, TTBK2, PRDX2, SARAF, ZNF423, WDTC1, OAS2, SLC67A2,
CCNT1, BNIP3L, PDGFD, RNF4, ALAS2, PLVAP, CEP43, CELA3A, PRKAB2, GAK, PELI2, SLC46A3, HLA-G, ERP44, USP2, PPEF1, MATN3, ISG15, RABGAP1L, FRAT2, FOLR3, ARF1, SIRT1, IFIT1, CNGA3,
DCAF16, MX1, HSPA1L, PRKRIP1, DNAJC6, CHST7, PGM3, PPY, TMEM115, GRN, XK, DBH, PPP2R2A, SLC6A8, COX6A1, AGL, IZUMO4, NANS, EIF2AK3, TMEM140, HDAC5, FAM53C, OCRL, CHPF, RAB33B,
CYTH4, RORA, HOXA5, CORO2B, EGR1, MACO1, PHF1, EXOC3, LRCH1, DACT1, ZBTB7A, GPRASP1, ATG16L1, PIGG, TRPV1, GNB1, ACE2, ENOX1, BAZ2A, ADD1, BBX, PRDM1, CAMP, MINDY2, RPRD2,
PGLYRP1, AURKAIP1, RYBP, NUDT15, TBXA2R, CNNM4, BBLN, TUBB4B, TSC22D2, HYOU1, WFS1, CUTA, SSUH2, ICAM4, IFITM1, PARM1, TSPYL2, AVIL, HAUS3, HBQ1, ISCU, KHDRBS3, PTGER4, TBC1D17, NGFR,
INSL3, FAM117A, GYPA, PPP1R15A, RND1, ABCB9, IFI44L, RNF10, HCRT, GID4, ERO1B, AHCTF1, SMIM7, FICD, LIN37, ATG9A, DSCAM, TENT5A, COQ8A, TUBB3, IRF7, ARID4B, NDEL1, SLC31A1, NOL3,
TPD52L2, FZD4, UPK1A, GOT1, CHCHD7, IFT20, IRF3, MAN2A2, LILRA2, OMD, CDH2, TUFT1, LEPROTL1, ZRSR2, MMP17, FCN1, PADI4, MYCT1, KLHL26, SBNO1, CHD1, CSRNP2, WDR45, SAP18, JMJD6,
KANSL1L, RNF44, SLC4A1, TIMM22, RUNDC3B, ZNF324

Decreased expression (184):
SNX13, IKBKB, ARNT2, MET, GGA2, LARP7, DCTD, FAT1, RAB25, DNAL4, LINC00472, F12, RANBP17, SAV1, LUC7L2, MUS81, PAQR4, FCER2, FGF23, HAUS4, GABRP, RNF146, FAM66D, PPA2, TMEM134,
C11orf58, LRFN4, JMJD7, PCID2, CLK2, TYMS, ZBED5, COPS4, DTX2, PSMA1, FARP1, ASPH, CLNS1A, PTPRF, LAMA5, COPS6, EPHB4, SMARCA5, ABCA3, ANP32A, INPP1, GHRH, TMCO6, TMEM248, PDGFC,
IGFBP3, COMMD10, WWC1, TDP1, OTOF, RABEP1, RBMX, PLPP2, CASP4, ILF2, NFE2L3, RBX1, RAD23B, CLEC4E, EPCAM, UBE2E3, TBXAS1, GPHN, RGS10, CPN1, WWC2, NOTCH2, ANKRD26, TINF2, IFNA4,
MKS1, SIM2, IL4R, RGL2, PRSS21, SH2D4A, GTF2H4, COMMD3, GEMIN2, ZNF133, MRGBP, EFNA5, DLK2, HIPK2, TP53I3, CUL1, LAD1, NAA11, SNX5, UBE2I, CUL4A, KCNF1, OMG, POT1, RFX3,
RPL5, BMPR1B, BRD7, IPO9, MRPS27, HDAC2, PPWD1, PPCS, PDE9A, POLA2, PTPN12, HNRNPF, ACTR3B, GRIA2, KDM8, ZIM2, CTLA4, DNPH1, PRKD3, ADH7, REV3L, VRK2, RPS3A, HOXA11, NELFCD,
DOCK1, KRT8, LSM6, SRP72, CCL18, MPHOSPH6, HLA-DMB, TYRO3, IPO7, ABHD11, PLA1A, CDK4, HLA-DPA1, HSBP1, FCGR2A, ZNF33B, PRDX3, CREBZF, RRM1, PARP3, CYP2E1, MYRF, S100A4, CLXN, CBY1,
EVI2A, HLA-DRA, PSMA4, LPXN, ADAMTS6, MRTFB, SNRPD1, CDC123, GLIPR1, SP140, CSTB, COL4A3, ARFIP1, ATXN8OS, HMGN1, LRRC61, NDUFS4, CELSR1, SREK1, CRYBG2, PDE8B, PRKG2, NDUFAF3, CAPZA2, CA9,
VAPB, DLG5, POP4, PTPRM, SDHC, EFHC1, CYREN, ADARB2, TPD52L1

Set: BRD-K11030235
